# CRCGN008_HEPG2_24H:J07

Organism: Homo sapiens
Source: Harmonizome dataset Carcinogenome Chemical Perturbation Carcinogenicity Signatures
Set type: small molecule perturbation
Association: gene-small molecule perturbation associations by differential expression of gene following small molecule perturbation
Measurement: gene expression by L1000 assay

disodium 2-({4-[ethyl(3-sulfonatobenzyl)amino]phenyl}{4-[ethyl(3-sulfonatobenzyl)iminio]-2,5-cyclohexadien-1-ylidene}methyl)-5-hydroxybenzenesulfonate 20.28 um perturbation at 24 h in HEPG2 (Carcinogenome)

Increased expression (29):
- MYLK (myosin light chain kinase)
- INPP4B (inositol polyphosphate-4-phosphatase type II B)
- ATP11B (ATPase phospholipid transporting 11B (putative))
- CCL2 (C-C motif chemokine ligand 2)
- ABCC5 (ATP binding cassette subfamily C member 5)
- HLA-DRA (major histocompatibility complex, class II, DR alpha)
- GSTZ1 (glutathione S-transferase zeta 1)
- GPER1 (G protein-coupled estrogen receptor 1)
- ARL4C (ARF like GTPase 4C)
- KDM5A (lysine demethylase 5A)
- EVL (Enah/Vasp-like)
- CDPF1 (cysteine rich DPF motif domain containing 1)
- BPHL (biphenyl hydrolase like)
- CHN1 (chimerin 1)
- POLR2K (RNA polymerase II, I and III subunit K)
- IKBKE (inhibitor of nuclear factor kappa B kinase subunit epsilon)
- GPATCH8 (G-patch domain containing 8)
- PPIC (peptidylprolyl isomerase C)
- APBB2 (amyloid beta precursor protein binding family B member 2)
- PSMB8 (proteasome 20S subunit beta 8)
- NPDC1 (neural proliferation, differentiation and control 1)
- SRC (SRC proto-oncogene, non-receptor tyrosine kinase)
- EXOC2 (exocyst complex component 2)
- SCAMP4 (secretory carrier membrane protein 4)
- RAB31 (RAB31, member RAS oncogene family)
- CELF2 (CUGBP Elav-like family member 2)
- KCNJ14 (potassium inwardly rectifying channel subfamily J member 14)
- VSTM4 (V-set and transmembrane domain containing 4)
- RRS1 (regulator of ribosome synthesis 1)

Decreased expression (34):
- ST6GALNAC2 (ST6 N-acetylgalactosaminide alpha-2,6-sialyltransferase 2)
- ALDH1A1 (aldehyde dehydrogenase 1 family member A1)
- LDHD (lactate dehydrogenase D)
- HSD17B11 (hydroxysteroid 17-beta dehydrogenase 11)
- DNM1L (dynamin 1L)
- CDC20 (cell division cycle 20)
- DNAJB1 (DnaJ heat shock protein family (Hsp40) member B1)
- CASP7 (caspase 7)
- C2CD5 (C2 calcium dependent domain containing 5)
- DUSP6 (dual specificity phosphatase 6)
- GNAS (GNAS complex locus)
- TIMM9 (translocase of inner mitochondrial membrane 9)
- HLA-DMA (major histocompatibility complex, class II, DM alpha)
- LSM6 (LSM6 homolog, U6 small nuclear RNA and mRNA degradation associated)
- CCNB2 (cyclin B2)
- ACAA1 (acetyl-CoA acyltransferase 1)
- ZW10 (zw10 kinetochore protein)
- OXA1L (OXA1L mitochondrial inner membrane insertase)
- RGS2 (regulator of G protein signaling 2)
- ETNK1 (ethanolamine kinase 1)
- SNX11 (sorting nexin 11)
- GLOD4 (glyoxalase domain containing 4)
- DDX3Y (DEAD-box helicase 3 Y-linked)
- AFF4 (ALF transcription elongation factor 4)
- CSRP1 (cysteine and glycine rich protein 1)
- DUSP2 (dual specificity phosphatase 2)
- CASP3 (caspase 3)
- PRPF4 (pre-mRNA splicing tri-snRNP complex factor PRPF4)
- DNASE2B (deoxyribonuclease 2 beta)
- HSPA6 (heat shock protein family A (Hsp70) member 6)
- TTLL7 (tubulin tyrosine ligase like 7)
- EIF1B (eukaryotic translation initiation factor 1B)
- MAP3K11 (mitogen-activated protein kinase kinase kinase 11)
- NMI (N-myc and STAT interactor)
